TK1
Homo sapiens, Enrichr library LINCS L1000 CRISPR KO Consensus Sigs

Set type: genes differentially expressed after knockdown, knockout, mutation or overexpression of the named gene
Resource: https://maayanlab.cloud/sigcom-lincs/#/Download

Up-regulated or higher (242):
EGR1, MAGEA1, PHLDA2, BCL11A, DRC9, RNF167, RNASE6, SAMD9, SDC4, TUBB2A, DNAJA1, LTF, ALOX5AP, CD3E, GPX1, NRIP3, CA8, CDC42, MAL, IFI6, SERPINB6, DEPTOR, ATF3, TSPAN1, SELENBP1,
DAZAP2, CLCA2, IRF6, SLC7A7, MAGEA6, IL7R, GLRX, DOCK4, MDK, PI3, ZFP36L2, PLAAT4, STC1, CD1A, ATP6V1F, UFD1, MAP4K4, S100A14, TFAP2C, GLUL, SLC31A2, VSNL1, CD3D, SELE, PSAP,
CD9, FTH1, ETHE1, KRT15, PGD, IFIT3, CD27, PPP1R3C, RGS10, LTB, OSER1, SSX1, JUP, UBE2L6, RASGRP1, FXYD3, CORO1C, HERC6, DIPK1A, ELANE, FSCN1, GADD45G, NMU, S100A8, USP18,
S100A9, GIMAP4, MICA, MAGEA3, VEGFA, BAG3, DEPP1, PKIG, GJA1, PSMC3, KRT6B, IFI16, CIAO3, SLC22A4, AXL, VWF, RAB5C, PMP22, KCNN4, CXCL10, COMMD3, MMP11, ISG20, BHLHE41, ACP5,
VDR, CCR2, OXA1L, EMP1, UQCRC2, EFHD1, PRKAR2B, PADI2, CCL17, ACP1, MAGEB2, JUNB, PSMD3, MNDA, RAB13, CRIP1, SSBP3, MUC5B, CYBB, VAMP7, CHI3L2, PRAME, CLEC2B, HLA-DQA1, MAFB,
TAGLN2, S100A10, CRABP2, ZNHIT1, PDZK1IP1, AK1, PEA15, SLC2A3, UPP1, LAMTOR5, RAB38, BAMBI, IFIH1, TRIB3, GRB7, SLPI, KRT5, NOTCH3, ALDH3B1, HSPB1, UNC13B, TMC5, PRSS12, S100A7, GPRC5A,
CD1E, ATP6V1E1, KLK11, BIRC2, CDKN1A, FN1, CITED2, CD52, NAGK, KMO, CSTA, MZB1, CD59, PDE4B, ESRP1, GABRP, EVI2A, WFDC2, VTCN1, RSL1D1, EZR, SLC6A8, PSMB7, APOBEC3B, RNF5,
PRSS8, NEU1, MCL1, CXCL9, KDM7A, COX7A2L, KRT14, MAGEA12, MSMB, TKT, ADM, SHC1, MX1, MGST3, EIF5A, ENO2, BIRC3, CKB, KLK10, LGALS9, CETN2, FIS1, MLF1, CNN3, EFNA1,
CCNB1IP1, LPAR6, BIK, LAMP3, CEACAM6, CD1B, DDIT3, RAI14, LGALS2, CSRP2, SPR, NUPR1, OAS2, IKBKE, RGCC, OSBPL1A, CA2, VAMP8, HLA-DMB, IFI27, KRT16, ISG15, CCP110, IFIT1, IFI44,
CHIC2, RHOB, RTP4, NKX3-1, REEP5, SOD2, CPM, CD34, CXCL13, DNAJB1, PSMB8, IFI44L, CD44, SAT1, KLHL24, NVL, AP1S1

Down-regulated or lower (247):
ABAT, ABCA5, ABCA8, ACD, ACTC1, ADAMTSL3, ADGRG2, ADGRL2, AGT, AKR1C1, AKR1C2, ALB, ANKS1A, ANPEP, ANXA9, AOX1, APOA1, APOB, ARMCX2, ATP5F1E, BASP1, BCHE, BMPR1A, BRD4, BTBD3,
C7, C9, CADM1, CALB1, CAPN6, CBS, CCL4, CDH2, CDO1, CELF2, CHD7, CHD9, CHFR, CHGB, CHN2, CHRDL1, CITED1, CLIC5, COL3A1, CPE, CPS1, CPVL, CRISPLD2, CXCL12, CXCL14,
CXCL6, CYFIP2, DDX10, DDX3Y, DEFA5, DES, DHFR, DHRS2, DLK1, DPT, E2F2, EGFR, EIF1AY, ENPP1, FABP1, FAM120A, FBXO21, FGFR1, FHL1, FUT8, FXYD6, GAS1, GCH1, GGH, GLS,
GNAS, GOLGA8A, GOLGA8H, GPC3, GPX2, GSPT2, GYG1, HAS2, HAUS3, HEATR1, HELZ, HNRNPA2B1, HNRNPA3, HOMER1, HPD, HS2ST1, ICMT, ID4, IGF1, IGF2BP3, IGFBP1, INPP5A, IPO5, ITIH5, KANK1,
KANK2, KCNJ16, KDM5D, KIF14, KIF1A, KLHL41, KRT20, LAMB1, LAMP5, LECT2, LEPROT, LGALS3BP, LGR4, LIPG, LPP, LRP10, LSAMP, LSM5, MATN2, MBL2, MEIS2, MFAP4, MPDZ, MPPED2, MT1M,
MTR, N4BP2L2, NBPF10, NCAM1, NECTIN3, NKX2-2, NLGN4X, NLGN4Y, NOTCH2NLA, NOVA1, NPTN, NPTX2, NR2F1, NR2F2, NSG1, NUP210, OXTR, PBX1, PCCA, PCCB, PCDH9, PCP4, PCSK1, PDE10A, PDGFD,
PDLIM3, PDLIM5, PDLIM7, PHACTR2, PLA2G2A, PLAGL1, PLAT, PLIN2, PLOD2, PLXNC1, POGLUT2, PPP2R2B, PPP2R5E, PRKAR1A, PRKDC, PTGER4, PTGIS, PTN, PURA, RBM26, RBP1, RBP4, REG3A, RELN, RHOBTB3,
RNF128, RORA, RPS4Y1, RTN2, RUFY3, SACS, SCAF4, SCG2, SCG5, SCUBE2, SEC23A, SELENOP, SEMA3C, SEMA5A, SERPINA7, SERPINC1, SETBP1, SLC19A2, SLC20A1, SLC25A13, SLC25A32, SLC38A1, SLC75A1, SLC7A1, SLCO1B3,
SMTN, SNX1, SOBP, SORBS1, SORL1, SPINK1, SPRY1, SPRY2, SRPX, STK10, SUCLG2, TAGLN, TARDBP, TBC1D16, TCTA, TDO2, TENM3, TENT5A, TESC, TFPI2, TGFBR3, THOC7, TIMM9, TIMP3, TIMP4,
TLE2, TMCC1, TMX4, TPBG, TSPAN12, TSPYL5, TUBB2B, UBL3, UGDH, UGT2B28, USP9Y, WT1, WWC3, XYLT1, ZBTB1, ZBTB16, ZBTB20, ZCCHC24, ZFP36L1, ZMIZ1, ZMYM2, ZNF91
